Organism: Homo sapiens
Source: Enrichr library LINCS L1000 Chem Pert
Set type: genes differentially expressed after treatment with a drug or compound
Resource: https://clue.io/

Up-regulated or higher (33):
ADCY2, APMAP, ARHGAP35, ART1, ASMT, BBX, BCKDK, BCL10, C6orf62, CCHCR1, CD74, CEP85, CMA1, CORIN, DHRS9, DLK2, EDDM3B, EED, EGOT, EHD1, EIF3M, GADD45A, HLA-DMA, HLA-DRA, HOXB8,
LSM14A, MARS1, NOP14-AS1, NTRK2, P4HA2, PRB1, REX1BD, ZNF10

Down-regulated or lower (40):
ADI1, AKAP13, AKR1C1, ALG12, ALPG, ARNT2, ATF6, BCAP29, COASY, CREM, DHX38, EHD3, ESR1, GINS2, GYG2, GYPA, HEMK1, HNF4A, HNRNPH2, IGFALS, IGFBP6, IL6ST, ITPR1, KARS1, KAZN,
KCNA2, KCNQ2, KERA, KIAA0509, KLHDC3, KRT31, LILRA5, MARF1, MOG, MPP3, NAV2, NRG1, NUDT7, P2RY13, VAT1

Gene list: CPC019 VCAP 6H-BRD-K78930611-10.0
